Organism: Homo sapiens
Source: Harmonizome dataset Carcinogenome Chemical Perturbation Carcinogenicity Signatures
Set type: small molecule perturbation
Association: gene-small molecule perturbation associations by differential expression of gene following small molecule perturbation
Measurement: gene expression by L1000 assay

Increased expression (20):
HERC6, ABHD6, GNAI1, BACE2, SQOR, CYCS, ATP11B, MYLK, PPARG, ABCC5, UBQLN2, PNKP, STK10, LCN2, PLCB3, E2F2, MAP7, SLC5A6, HLA-DRA, EVL

Decreased expression (20):
- ADI1 (acireductone dioxygenase 1)
- GNAS (GNAS complex locus)
- KDM3A (lysine demethylase 3A)
- ZNF586 (zinc finger protein 586)
- DUSP6 (dual specificity phosphatase 6)
- PCNA (proliferating cell nuclear antigen)
- SNX11 (sorting nexin 11)
- IDH1 (isocitrate dehydrogenase (NADP(+)) 1)
- CDC20 (cell division cycle 20)
- ST6GALNAC2 (ST6 N-acetylgalactosaminide alpha-2,6-sialyltransferase 2)
- RGS2 (regulator of G protein signaling 2)
- VAT1 (vesicle amine transport 1)
- MRPS16 (mitochondrial ribosomal protein S16)
- IARS2 (isoleucyl-tRNA synthetase 2, mitochondrial)
- PKIG (cAMP-dependent protein kinase inhibitor gamma)
- ZNF721 (zinc finger protein 721)
- PPOX (protoporphyrinogen oxidase)
- SLC35F2 (solute carrier family 35 member F2)
- FBXL12 (F-box and leucine rich repeat protein 12)
- RBM4B (RNA binding motif protein 4B)

Gene set: CRCGN014_HEPG2_24H:I10
4,8-dihydroxy-2-quinolinecarboxylic acid 20.38 um perturbation at 24 h in HEPG2 (Carcinogenome)
